# CPC009 MCF7 6H-BRD-K53461563-10.0

Organism: Homo sapiens
Source: Enrichr library LINCS L1000 Chem Pert
Set type: genes differentially expressed after treatment with a drug or compound
Resource: https://clue.io/

Up-regulated or higher (58):
- CACNA1I (calcium voltage-gated channel subunit alpha1 I)
- SMYD3 (SET and MYND domain containing 3)
- NAXD (NAD(P)HX dehydratase)
- ECEL1 (endothelin converting enzyme like 1)
- CACYBP (calcyclin binding protein)
- CR2 (complement C3d receptor 2)
- COPS8 (COP9 signalosome subunit 8)
- TEDC2 (tubulin epsilon and delta complex 2)
- FRMPD1 (FERM and PDZ domain containing 1)
- CTNNA1 (catenin alpha 1)
- GAPDH (glyceraldehyde-3-phosphate dehydrogenase)
- TBC1D9 (TBC1 domain family member 9)
- NR0B2 (nuclear receptor subfamily 0 group B member 2)
- CLU (clusterin)
- RAD50 (RAD50 double strand break repair protein)
- ABR (ABR activator of RhoGEF and GTPase)
- CRTC3 (CREB regulated transcription coactivator 3)
- CRBN (cereblon)
- BBS4 (Bardet-Biedl syndrome 4)
- AIMP2 (aminoacyl tRNA synthetase complex interacting multifunctional protein 2)
- BTBD3 (BTB domain containing 3)
- DCUN1D4 (defective in cullin neddylation 1 domain containing 4)
- ODAD2 (outer dynein arm docking complex subunit 2)
- ALDH18A1 (aldehyde dehydrogenase 18 family member A1)
- IL16 (interleukin 16)
- ECD (ecdysoneless cell cycle regulator)
- ADH5 (alcohol dehydrogenase 5 (class III), chi polypeptide)
- ADSS2 (adenylosuccinate synthase 2)
- ATN1 (atrophin 1)
- C2CD5 (C2 calcium dependent domain containing 5)
- STK39 (serine/threonine kinase 39)
- ADRA1A (adrenoceptor alpha 1A)
- CASP1 (caspase 1)
- NR3C2 (nuclear receptor subfamily 3 group C member 2)
- MTMR7 (myotubularin related protein 7)
- INTS9 (integrator complex subunit 9)
- AP3S2 (adaptor related protein complex 3 subunit sigma 2)
- DICER1 (dicer 1, ribonuclease III)
- CFH (complement factor H)
- RHPN1-AS1 (RHPN1 antisense RNA 1)
- MEIS3P1 (Meis homeobox 3 pseudogene 1)
- IPO7 (importin 7)
- CDK10 (cyclin dependent kinase 10)
- GPR176 (G protein-coupled receptor 176)
- CASKIN2 (CASK interacting protein 2)
- NCR3 (natural cytotoxicity triggering receptor 3)
- ASPH (aspartate beta-hydroxylase)
- CCND1 (cyclin D1)
- LLPH (LLP homolog, long-term synaptic facilitation factor)
- COLGALT2 (collagen beta(1-O)galactosyltransferase 2)
- FAH (fumarylacetoacetate hydrolase)
- KLHL26 (kelch like family member 26)
- FRMPD4 (FERM and PDZ domain containing 4)
- TAF1A (TATA-box binding protein associated factor, RNA polymerase I subunit A)
- RIMS2 (regulating synaptic membrane exocytosis 2)
- CRY2 (cryptochrome circadian regulator 2)
- ABI2 (abl interactor 2)
- FLJ42627 (uncharacterized LOC645644)

Down-regulated or lower (38):
CAPN6, CDC45, ANO10, DPYD, CLEC16A, ARHGEF7, HFE, RAI14, DNAJC24, EML3, ATP2A3, ASGR1, ZNHIT6, ARHGAP15, LMX1B, INHBE, CNOT8, GABRP, SLC25A46, CASP10, EPS15, CPSF6, CHRNA5, BABAM2, DMAC2L,
ZNHIT2, JADE2, CCNC, HOXA10, CIB2, NRAS, EGFR, COPS8, LINC00652, ZNF783, GABRA4, TUBB6, FN1
